Gene list: Azelaic-Acid
Species: Homo sapiens
Database: Enrichr library LINCS L1000 Chem Pert Consensus Sigs
Set type: genes differentially expressed after treatment with a drug or compound
Resource: https://maayanlab.cloud/sigcom-lincs/#/Download

Up-regulated or higher (245):
ABITRAM, ACYP2, ADA2, ADK, ADM, ADPRM, AFP, ALDH1A1, AMD1, ANGPT1, ANXA1, AP1S1, ARPC3, ARRB2, ASF1A, BSG, CA9, CADPS2, CAMK2N1, CAPZA2, CCDC28A, CCL20, CCNB2, CCNC, CCNG2,
CD46, CD52, CD59, CDC25C, CDC42, CENPU, CEP70, CETN2, CHI3L2, CITED2, CKB, CKS1B, CKS2, CLEC4A, COBLL1, COG7, COMMD8, CRYM, CSGALNACT1, CTNNAL1, CTSC, CTSS, CXCL1, CXCL2, CXCL3,
CXCL8, CYBA, DAZAP2, DCK, DEPTOR, DHRS2, DKK1, DLST, DPYD, DUSP1, DYNLT3, DYRK3, E2F2, EAPP, EIF5, EPS8, ERI2, EVI2A, F5, FBXL5, FGF13, FGFR3, FYB1, G3BP2, GALNT12,
GALNT7, GAPDH, GCA, GCHFR, GNG4, GOLT1B, GSTO1, GTF2H5, HBZ, HGD, HHEX, HIPK3, HIRA, HMGCS2, HSBP1, ICA1, ID1, IDH2, IFITM1, IFT20, IGFBP5, IL6ST, IPCEF1, IRF6, ITGA6,
ITGAE, ITGB3BP, IVNS1ABP, KCNQ1, KDELR1, KLF10, KLHL21, KLK2, KRT18, KYNU, LCN2, LEF1, LEPR, LIMS1, LITAF, LPAR6, LTF, LY75, LYN, LYPLA1, LYZ, MAD2L1, MAL, MAN1A1, MAOA,
MAP7, MARCKS, MAT2B, MDFIC, METTL5, MKNK2, MLF1, MLLT11, MMP1, MMP8, MPC2, MRPL35, MRPL40, MRPL42, MRPS16, MSMB, NAPA, NDUFA5, NDUFB5, NDUFB6, NEK2, NKX3-1, NME4, NMRK1, NPY,
NR1D2, NRIP3, NUDT4, NUP37, OAZ1, ORC4, PCLAF, PCP4, PDAP1, PDCD4, PDIA3, PDSS1, PEG3, PEX11A, PGD, PHLDA1, PIGR, PITX1, PLA2G2A, POLE3, POT1, PPP4C, PRKAR2B, PRKCB, PRMT1,
PRR4, PTP4A1, R3HDM4, RAB4A, RAD23B, RBM3, RBM47, RDH11, REXO5, RGS10, RPA2, RPA3, RSL1D1, RSL24D1, S100P, SAT1, SCD, SCP2, SERP1, SERPINA3, SHC1, SIRT3, SLC15A2, SLC25A14, SLC26A2,
SNAP25, SNRPG, SOD2, SORBS2, SPTSSA, ST6GAL1, STATH, STEAP1, SUMO1, SYT1, TAGLN2, TARP, TESC, TF, TFDP2, TFPI2, TGFBR2, TGM2, TIAM1, TMEM123, TMEM14B, TMEM158, TMPRSS2, TMSB15A, TMT1A,
TPD52L1, TPRKB, TRIM13, TRIM24, TRMT2B, TSPAN1, TSPAN6, TSPYL1, TTK, TXNDC9, TXNIP, UBE2E1, UFD1, VRK3, VSNL1, WFDC2, YME1L1, YPEL5, ZNF274, ZNF277

Down-regulated or lower (245):
ABCA12, ABCA2, ACADVL, ACKR3, ADAMTS1, ADAMTS5, ADCY9, ADO, AEBP1, AGAP1, AMDHD2, ANGPTL2, ANK2, ANKS1A, APOD, ASAP2, ASPN, ASS1, BCHE, BGN, C1R, CALML5, CAPN3, CBX1, CCN1,
CCN2, CDC25B, CDK5RAP3, CENPB, CHMP6, CHST11, CHST15, CILP, CLIC5, CLTB, COL14A1, COL16A1, COL3A1, COL5A1, COL5A2, COL6A2, COLEC12, CRABP2, CRISPLD2, CST6, CTSK, CX3CR1, CXCL14, DAAM2, DBN1,
DCN, DDAH1, DDRGK1, DLC1, DNAJA3, DNAJB2, DNAJB6, DOCK9, DSC1, DSG1, DST, DYNC1H1, ECM1, EDEM1, EDNRB, EEF1A2, EGFL6, EGR1, EMILIN1, ENAH, ENPEP, FAF2, FAM50A, FASTKD5, FBLN1,
FBLN2, FCGBP, FERMT2, FGFR1, FKBP9, FLG, FSTL1, FZD2, GAB2, GALNT10, GAS1, GATA6, GNAI1, GOLIM4, GPM6B, GPR143, GRB10, GSDMB, GSTM3, HAL, HMGCS1, HMOX1, HOMER1, HOPX, HSD17B2,
HSPA2, IFI27, IGF1, ISLR, ITGB1BP1, ITM2C, KAT2A, KBTBD11, KIAA0930, KIF16B, KLC1, KLK10, KLK5, KLK6, KLK7, KRT1, KRT14, KRT17, KRT2, KRT23, LAMA2, LAMB2, LAMP5, LAPTM4B, LCE2B,
LIF, LPCAT1, LRRC15, MAPKAPK2, MAST2, MATN2, MBP, MFAP2, MFAP3L, MFAP5, MICAL1, MLANA, MLPH, MOK, MPDZ, MPRIP, MSANTD2, MTCL1, MTRR, MXRA5, NCOA2, NFIB, NKG7, NOP56, NOTCH2,
NOTCH2NLA, NRIP1, NSG1, NXN, OGN, OLFML1, OLFML2B, OLFML3, PCDH9, PCOLCE, PDGFRA, PDGFRL, PDZD2, PFKFB3, PIEZO2, PIK3C2B, PJA1, PLAAT3, PLAT, PLCE1, PLEKHA5, PLXDC1, PLXNA1, PMEL, PNMA2,
POLR3G, POSTN, PPL, PSMD4, PTGER4, PTGIS, PTH2R, PTPRE, PUF60, PXDN, RBCK1, RBM6, RCAN1, RELB, RET, RGL2, RGS16, RNASE1, RRBP1, RUNX1, RUNX3, SCGB1D2, SCGB2A2, SCRIB, SCUBE2,
SDC3, SEMA3C, SEMA5A, SERPINB4, SFRP4, SLC24A3, SLC39A14, SLC46A3, SLC4A7, SLC75A1, SNCA, SORBS3, SPATA20, SPINK1, SPON2, SS18L1, STIP1, STK10, STUB1, SYBU, TAP1, TFAP2C, TLE1, TMEM176A, TMEM176B,
TMEM45A, TNFAIP6, TNFRSF10B, TP53BP2, TPD52, TPP1, TRIO, TUBB2B, TUBB6, TYMS, TYRP1, UBE4A, UGDH, WDR13, WWC3, YTHDF1, ZFHX4, ZNF24, ZNF512B, ZNHIT6
